Organism: Homo sapiens
Source: Harmonizome dataset Carcinogenome Chemical Perturbation Carcinogenicity Signatures
Set type: small molecule perturbation
Association: gene-small molecule perturbation associations by differential expression of gene following small molecule perturbation
Measurement: gene expression by L1000 assay

Increased expression (108):
- MAP7 (microtubule associated protein 7)
- ABHD6 (abhydrolase domain containing 6, acylglycerol lipase)
- PDIA5 (protein disulfide isomerase family A member 5)
- IKBKB (inhibitor of nuclear factor kappa B kinase subunit beta)
- NBPF19 (NBPF member 19)
- FAM107A (family with sequence similarity 107 member A)
- SEC61A1 (SEC61 translocon subunit alpha 1)
- JAKMIP2 (janus kinase and microtubule interacting protein 2)
- NBPF10 (NBPF member 10)
- ADGRG2 (adhesion G protein-coupled receptor G2)
- P4HA2 (prolyl 4-hydroxylase subunit alpha 2)
- NKX2-2 (NK2 homeobox 2)
- MAP3K4 (mitogen-activated protein kinase kinase kinase 4)
- DLST (dihydrolipoamide S-succinyltransferase)
- ODF2 (outer dense fiber of sperm tails 2)
- UGT8 (UDP glycosyltransferase 8)
- GFOD1 (Gfo/Idh/MocA-like oxidoreductase domain containing 1)
- EXPH5 (exophilin 5)
- MEIS1 (Meis homeobox 1)
- JAM2 (junctional adhesion molecule 2)
- EPN2 (epsin 2)
- IPO8 (importin 8)
- FBLN5 (fibulin 5)
- CCNT1 (cyclin T1)
- ART3 (ADP-ribosyltransferase 3 (inactive))
- ZNF672 (zinc finger protein 672)
- PLA2G2A (phospholipase A2 group IIA)
- GTF2H2C (GTF2H2 family member C)
- LPAR1 (lysophosphatidic acid receptor 1)
- SPATA6 (spermatogenesis associated 6)
- ETS2 (ETS proto-oncogene 2, transcription factor)
- TBC1D1 (TBC1 domain family member 1)
- SIPA1L1 (signal induced proliferation associated 1 like 1)
- AZIN1 (antizyme inhibitor 1)
- RNMT (RNA guanine-7 methyltransferase)
- PSEN1 (presenilin 1)
- CTNND2 (catenin delta 2)
- OSR2 (odd-skipped related transciption factor 2)
- SETD5 (SET domain containing 5)
- PALLD (palladin, cytoskeletal associated protein)
- YBX1 (Y-box binding protein 1)
- GDI2 (GDP dissociation inhibitor 2)
- NLGN4X (neuroligin 4 X-linked)
- DCAF10 (DDB1 and CUL4 associated factor 10)
- ASCC1 (activating signal cointegrator 1 complex subunit 1)
- EP400 (E1A binding protein p400)
- FAM169A (family with sequence similarity 169 member A)
- NFX1 (nuclear transcription factor, X-box binding 1)
- FPGS (folylpolyglutamate synthase)
- UBE2W (ubiquitin conjugating enzyme E2 W)
- USO1 (USO1 vesicle transport factor)
- CYP26B1 (cytochrome P450 family 26 subfamily B member 1)
- RPS6KA5 (ribosomal protein S6 kinase A5)
- RLIM (ring finger protein, LIM domain interacting)
- HSPA5 (heat shock protein family A (Hsp70) member 5)
- TNRC6B (trinucleotide repeat containing adaptor 6B)
- NOTCH2 (notch receptor 2)
- TPCN1 (two pore segment channel 1)
- S100PBP (S100P binding protein)
- AQP4 (aquaporin 4)
- PCM1 (pericentriolar material 1)
- HOOK1 (hook microtubule tethering protein 1)
- LRRC59 (leucine rich repeat containing 59)
- COBL (cordon-bleu WH2 repeat protein)
- ARFIP1 (ARF interacting protein 1)
- IGFBP6 (insulin like growth factor binding protein 6)
- IPO5 (importin 5)
- ADD3 (adducin 3)
- KDSR (3-ketodihydrosphingosine reductase)
- UBA1 (ubiquitin like modifier activating enzyme 1)
- TUBGCP4 (tubulin gamma complex component 4)
- PRRX1 (paired related homeobox 1)
- RDX (radixin)
- PAQR3 (progestin and adipoQ receptor family member 3)
- APLNR (apelin receptor)
- FBN1 (fibrillin 1)
- CNTN1 (contactin 1)
- TMEM100 (transmembrane protein 100)
- ATP1A4 (ATPase Na+/K+ transporting subunit alpha 4)
- CLMN (calmin)
- ABCD3 (ATP binding cassette subfamily D member 3)
- SAV1 (salvador family WW domain containing protein 1)
- GNL2 (G protein nucleolar 2)
- PLLP (plasmolipin)
- CD81 (CD81 molecule)
- TMEM260 (transmembrane protein 260)
- GPSM2 (G protein signaling modulator 2)
- RBM10 (RNA binding motif protein 10)
- ATP2A2 (ATPase sarcoplasmic/endoplasmic reticulum Ca2+ transporting 2)
- ZNF665 (zinc finger protein 665)
- EHMT1 (euchromatic histone lysine methyltransferase 1)
- MTUS1 (microtubule associated scaffold protein 1)
- HIPK1 (homeodomain interacting protein kinase 1)
- GUF1 (GTP binding elongation factor GUF1)
- SYTL3 (synaptotagmin like 3)
- ASPA (aspartoacylase)
- IL1A (interleukin 1 alpha)
- ADAM28 (ADAM metallopeptidase domain 28)
- MAP3K5 (mitogen-activated protein kinase kinase kinase 5)
- ASRGL1 (asparaginase and isoaspartyl peptidase 1)
- PALS1 (protein associated with LIN7 1, MAGUK p55 family member)
- CLASP2 (cytoplasmic linker associated protein 2)
- PTPN11 (protein tyrosine phosphatase non-receptor type 11)
- BAALC (BAALC binder of MAP3K1 and KLF4)
- CGGBP1 (CGG triplet repeat binding protein 1)
- CAPRIN1 (cell cycle associated protein 1)
- CD99 (CD99 molecule (Xg blood group))
- KLHL27 (kelch like family member 27)

Decreased expression (119):
KRT14, PSMD10, ITFG1, PCCB, CDKN1B, TXNDC9, RPA3, NCK1, DSG2, MT2A, LSM5, LMAN2L, JMJD6, PLK2, ZDHHC4, PDCL3, COXFA4, SEC61G, KCMF1, STAT1, RSPH10B2, REV1, GGCT, COX5B, NUSAP1,
NSDHL, SEMA4C, CCL20, CD24, MT1X, MMADHC, UNC50, COX7A2L, ACTR1B, JCHAIN, PCBP3, MRPS17, EPHX3, BCKDK, ATP5F1E, TMEM127, SNRNP27, COX7A2, TRMT61B, MRM2, NETO2, GCC2, COMMD9, CTNND1, TACSTD2,
PSMB6, UCHL3, PDCD10, GAREM1, CHRNB2, LOC107986346, MCTS1, ORC4, ATG4A, MOB4, CREBL2, EDAR, HINT1, CHSY1, RWDD3, NFU1, CRIP2, METTL9, MAD2L1BP, ANXA8L1, PSMA2, SLC5A5, TGFBRAP1, FKBP9, SEMA4A,
AIMP2, LIPT1, TAX1BP1, TUBA4A, SNRPG, KBTBD2, KCNA5, SLC3A1, SNRPE, LY6G6F-LY6G6D, NTAN1, PMS2, CYTIP, CRHBP, GYPC, MLH1, PSMA1, RNFT1-DT, MRPS22, XKR8, TNFRSF17, IFIT1, KRT17, MNT, TSPOAP1,
CETN2, ARMCX5, NAGPA, PDZK1IP1, ZFPM1, BAHD1, SNCG, WIPI2, JUP, RGS4, BABAM1, MBD5, MRPL49, ARMCX1, STAT5A, LOC124906748, SFRP5, ZNF12, ATRAID

Gene set: CRCGN015_MCF10A_48H:H13
methyl methacrylate 98.44 um perturbation at 48 h in MCF10A (Carcinogenome)
